Organism: Rattus norvegicus
Source: Enrichr library DrugMatrix
Set type: genes differentially expressed in rat or human cells and tissues after a compound
Resource: https://ntp.niehs.nih.gov/drugmatrix/

Up-regulated or higher (306):
Oxa1l, Atp5f1a, Eif3g, Gda, Ccnt2, Dpp7, Smim14, Glod5, Dut, Amfr, Rmdn3, Ciao2a, Rps10, Rpl12, Pglyrp1, Nubp1, Nme2, Cnn2, Fam89b, Kmt2b, Rhog, H2az2, Sars1, Pole, Gyg1,
Ppp3ca, Fnbp4, Kcna2, C3, Gypc, Ifit3, Phkg2, Tgfbr1, Smpdl3a, Vcam1, Dnajc8, Brd2, Fcf1, Eef1g, Erp29, Rps17, Gclc, Selenof, Cd53, Irf7, Ddx27, Fam111a, Rpl29, Psma1, Rpsa,
Uqcrc2, Dazap1, Lcp1, Fcna, Tfdp1, Trappc5, Son, Cdr2, S100a4, Rnaset2, Emb, Cd36, Nop53, Rpl35a, Nup153, Fcgr1a, Atp5f1c, Ctsh, Cxcl12, Myadml2, Serp1, Rab11b, Ubqln1, Oas1k, C1qc,
Capg, Psma6, Ldha, Pfdn5, Pdcd7, Tpm4, Ca2, Lyz2, Hmg20b, Smad5, Gsta2, Araf, Mrps5, Dek, Pdcd6, Dnase1l3, Maf1, Rrp7a, Ucp2, Hal, Sft2d1, Taldo1, Ppp1ca, Ibsp, Emc6,
Rai14, Atp5pb, Stmp1, Tsc22d1, Psme1, Atp1b3, Msrb1, Dnaja2, Csde1, Rab5if, Hmgb1, Hnrnpf, Vim, Plbd1, Vps29, Prpsap2, Pole4, Popdc2, Selenop, Bcas2, Ywhag, Trir, Tacc3, Atp2b1, Ran,
Micos10, Eef1b2, Hmbs, Sdhb, Cotl1, Rpl10, Idh3g, Banf1, Dusp2, Pth2r, Psmb10, Tpt1, RGD1561181, Katnbl1, Prex1, Cycs, Cybc1, Ptpn18, Mrps16, Zfp638, Hspa5, Gatad2b, Ctsz, Snw1, C17h6orf62-ps1,
Vps51, Sub1, Hck, Nop10, Tmbim6, Pcna, Rps7-ps20, Inpp5f, Ssr2, Cubn, Apoa1, Nap1l1, Gtf3c1, Cops9, Sptbn1, Nap1l4, Notch2, C1h11orf98, Tmcc2, Ikzf5, Pcmtd2, Bsg, Neu1, Cd63, Nkg7,
Rpl32, Fcnb, Map3k12, Psmb9, Slc48a1, Pts, LOC100910973, Ybx1, Pfdn1, Tmem176a, Chst12, Khk, Cdc42, Fmnl1, Vsir, Tmem97, Cox7a2l, Orm1, Telo2, Bnip3l, Dapk1, Fem1b, Baat, Srsf11, Canx,
C1qa, Eif2s2, Capn15, Limd2, Rps20, Ypel3, Clta, Cenpt, Gadd45a, Asic3, Psenen, Calm2, Mcm4, Prpf38b, LOC100912041, Irf1, Rnf130, Morc3, Tacr1, Fth1, Lamp1, Rnf114, Pabir1, Rpl10a, Pgghg,
Cmtm7, Bach1, Spc24, Psmd3, Acp5, Snrpel1, Pgk1, Acta2, Snx3, Alox5ap, Psmb7, S100a9, Dhrs1, Hnrnpa1, Myo9b, Lgals3, Ncln, Tnfsf12, LOC498277, Ssna1, Ndufaf8, Dstn, Sdf2l1, Map2k5, Rps5,
Samd9, Dars1, Cd48, Slc25a3, Lrg1, Unc119, Cndp1, Acyp1, Atp5f1d, Arpc1b, Prdx1, Atp6v0b, Mgat3, Mpc1, Hmox1, Slpi, Tmem14c, Uqcrh, Iah1, Srgn, Atp6v1f, Dennd4b, Adora3, Hemgn, Pycard,
Ifit1, Pecr, S100b, Ewsr1, C1qb, Plac8, Cstb, Lsp1, Nlgn2, Mapre1, Bloc1s2, RT1-Da, Lamp2, Bst1, Irf9, Rhoa, Lgals3bp, Farsb, Chst10, Lamtor2, Cdc42ep3, Trim28, RGD1563521, Zbtb7a, Rbm3,
Tubb5, Hsbp1, Cnot8, Sert1, Nptxr, F5

Down-regulated or lower (294):
Abcb6, Abtb1, Acsl4, Actl6a, Adss2, Akap17a, Alad, Alas2, Alox15, Als2cl, Anapc5, Ankmy2, Ankrd10, Ankrd13c, Anp32a, Anp32e, Anxa1, Ap1s2, Ap2m1, Arap1, Arf5, Arhgap45, Arhgdib, Arl5c, Arl6ip5,
Asb6, Asb8, Atg12, Atosb, Atp5mc1, Atp5mc3, Atp6ap2, B3GNT1, Babam1, Baz1b, Bola1, Bpgm, Brd7, Bri3, Bzw1, Bzw2, C1qbp, Calm3, Casp2, Ccni, Cdc45, Cdc50a, Cdca8, Cdip1, Cdipt,
Cdk1, Cdk11bl1, Cdkn2c, Cdv3l1, Cep85, Cfl1, Chchd3, Chek1, Cib1, Cisd1, Ckap5, Clk4, Cln6, Cnot10, Cnot9, Cnp, Cog2, Col1a1, Commd8, Copb2, Cops4, Copz1, Cox18, Cpeb4, Ctnnbl1,
Dennd5a, Diaph1, Dlgap5, Dnajc9, Dnmt1, Dync1li2, Dynll1, Eef2, Ehd1, Eif2s1, Eif3h, Eif4e, Eif5, Eif5b-ps1, Emc10, Eri1, Etnk1, Fam120a, Fam76a, Fancd2, Fbh1, Fbxo7, Fbxw5, Fermt3, Fgf9,
Fhl1, Flna, Furin, Gars1, Gata1, Gmfg, Gpcpd1, Gripap1, Gstp1, Gtf3c2, Gusb, H1f0, H2ax, Haus4, Hip1r, HIST1H4B, Hk1, Hmga2, Hmgb2, Hmgn1, Hmgn3, Hnrnpk, Hnrnpm, Hp, Hp1bp3,
Hprt1, Hypk, Ifngr1, Igfbp5, Ints14, Irak1, Itpa, Kat2b, Kel, Kif15, Ldhal1, Lig1, Lig4, LOC120102456, LOC366772, LOC685548, Lsm14a, Lsm5, Lyar, Lyl1, Macroh2a1, Mcm3ap, Med24, Med25, Mgst1,
Mif, Mki67, Mknk1, Mmp14, Mmp9, Mpp1, Mpst, Mrfap1, Mrpl28, Mta2, Mtarc2, Mthfd2, Mybl2, Myh9, Ncapd2, Ndel1, Ndufa3, Ndufa5, Ndufb11, Ndufv2, Nedd4l, Nek7, Nfe2, Nomo1, Nsun2,
Nxt1, Ola1, Osbpl9, Ostf1, Pdlim1, Pgam1, Phb2, Phospho1, Pik3cd, Pld2, Pmpca, Polr2g, Ppa1, Ppp1cb, Ppp1r18, Ppp2r5c, Ppp4r1, Prc1, Prdx2, Prg2, Prph, Psmb3, Psmc2, Psmd12, Psmd2,
Psme4, Ptcd3, Ptpa, Ptpn6, Pum3, Rab11a, Rab6a, Rack1, Rasa3, Rassf5, Rbbp7, Rbis, Rbm10, Rbm17, Rbm8a, Rbpms2, Resf1, Rexo2, Rfc1, Rnpep, Rpl23, Rpl6, Rps11, Rps15, Rps19,
Rps3a, Rps6, Rrm1, Rsl1d1, Sae1, Sdcbp, Sephs2, Serbp1, Serf2, Sf3b2, Sirt7, Smarcc1, Smco4, Smpd1, Snx5, Sparc, Spcs3, Spop, Stag1, Stk10, Stk38, Stmn1, Stradb, Strip1, Sumo3,
Swi5, Tagln2, Tbce, Tcp1, Tfrc, Tk1, Tln1, Tmed10, Tmed7, Tmed9, Tmem128, Tmem134, Tmem256, Tmem50a, Tmpo, Top1, Topbp1, Tprg1l, Trak2, Trappc2, Tuba1b, Tubb4b, Txnip, Tyrobp, Uba2,
Ube2b, Ube2j2, Ubl3, Ubqln4, Urah, Urod, Uso1, Usp3, Usp32, Vdac2, Vdac3, Vps11, Wipf1, Xpo7, Ybx3, Ywhah, Zcchc7, Zfp36l2, Zfx

Set: Bithionol-333 mg/kg in Corn Oil-Rat-Bone marrow-5d
